Organism: Homo sapiens
Source: CM4AI KOLF21J CRISPRi Gene Perturbation Atlas, Harmonizome

Up-regulated genes (250):
ABCA13, ABHD15, ACSM4, ALDOB, ALOX15, ALOX15B, ANGPTL3, ANXA8L1, AOC3, AP2B1, APOBEC4, APOLTP, ARHGAP36, ARL11, ARNT, ATG12, AZI2, B3GNT8, BBS10, BFSP2, C10orf95, C17orf107, C1QTNF9, CACNG1, CARS2,
CASQ2, CBLIF, CCDC13, CCDC17, CCDC191, CCDC42, CCDC92, CCER2, CD226, CD5, CD96, CDC25B, CFAP65, CHRFAM7A, CLCNKA, CLDN9, CLEC6A, CLIC1, CNTD1, CNTN5, COL26A1, COL8A1, CPA3, CPTP, CRACR2B,
CREM, CTXN2, CUTA, CXCL13, CYP26B1, CYP2C18, CYP2E1, CYS1, DDX46, DISP2, DLST, DMRTC2, DMXL2, DRD1, DUSP15, ECE1, ELAVL4, EMP3, EMX2, ERAP2, ERICH6, ESR2, EVI2A, EVPLL, FADS1,
FANCM, FER1L6, FILIP1L, FKBP1C, FMO2, FOXD1, GAB2, GABRR1, GAL3ST2, GARIN1A, GAS2, GATA1, GATA4, GBP3, GGCT, GGN, GIMAP4, GNA15, GRHL3, GSTA1, GTF2F1, GUCY1A1, H1-6, HAL, HESX1,
HEXB, HLA-DPA1, HNRNPC, HSD17B1, HSD17B3, HSD3B7, HSF4, HTR3B, IFITM10, IFNAR2, IL12RB2, IL18R1, IL31RA, ILDR1, ITLN1, KCNE2, KNG1, KRT222, KRTAP13-4, LAMB3, LAMP5, LANCL3, LHFPL7, LRRC63, LTF,
LY6G5C, LYST, MAMDC4, MEIKIN, MICA, MLIP, MMP12, MORC1, MPP4, MS4A12, MS4A6E, MTHFD2, MYL3, MYO3B, MYOCOS, MYOZ2, MYPN, MZB1, NBPF8, NDP, NDUFB8, NFATC2IP, NFKBIA, NIPAL2, NIPAL4,
NMBR, NUTM2G, OOSP3, OR2A42, OR52H1, P2RY8, PAMR1, PANO1, PCDHB10, PDCD1LG2, PDE4C, PDF, PF4V1, PHETA1, PLCB2, PLIN4, PMCH, POLR2J, PRAP1, PRB3, PRR20G, PRRX1, PRSS3, PRSS55, PSG8,
PTPDC1, RAG2, RAI2, RAMP3, REM2, RGPD3, RHCG, RIC1, RIPOR1, RPA4, SCNN1D, SCT, SEC14L1, SFRP4, SFTPD, SH2D5, SH2D7, SHOX2, SLC13A1, SLC22A10, SLC26A9, SLC46A3, SLC5A9, SLC6A12, SLC6A17,
SLCO1B1, SLCO2B1, SLU7, SMIM47, SMPX, SNTN, SNX24, SOAT2, SOX12, SPAG4, SPATA13, SPATA9, SPINT3, SPMIP2, SRPX, ST8SIA4, STRIP1, TACC1, TADA2A, TBC1D10C, TBPL2, TBX20, TBX3, TCIRG1, TEX19,
THAP1, THSD1, TINCR, TMEM126A, TMEM179, TMEM82, TNFRSF18, TNFRSF21, TP63, TPTE2, TRH, TRIM15, USP24, VPREB3, WDR75, WEE2, XKR5, ZMYND10, ZNF274, ZNF432, ZNF467, ZNF789, ZNF892, ZPLD1, ZSCAN2

Silenced gene: GMFB
